CPC008 VCAP 24H-ncgc00229600-01-10.0
Homo sapiens, Enrichr library LINCS L1000 Chem Pert

Set type: genes differentially expressed after treatment with a drug or compound
Resource: https://clue.io/

Up-regulated or higher (14):
- SLC1A4 (solute carrier family 1 member 4)
- CDC27 (cell division cycle 27)
- ALDH18A1 (aldehyde dehydrogenase 18 family member A1)
- BMP7 (bone morphogenetic protein 7)
- TMCO1 (transmembrane and coiled-coil domains 1)
- MLLT11 (MLLT11 transcription factor 7 cofactor)
- TP53BP1 (tumor protein p53 binding protein 1)
- GAR1 (GAR1 ribonucleoprotein)
- BNC2 (basonuclin zinc finger protein 2)
- CNOT8 (CCR4-NOT transcription complex subunit 8)
- ADSL (adenylosuccinate lyase)
- ASF1B (anti-silencing function 1B histone chaperone)
- FAM222B (family with sequence similarity 222 member B)
- ACTC1 (actin alpha cardiac muscle 1)

Down-regulated or lower (15):
- CD86 (CD86 molecule)
- C1QA (complement C1q A chain)
- PAPPA2 (pappalysin 2)
- ZNF79 (zinc finger protein 79)
- REEP4 (receptor accessory protein 4)
- DHX8 (DEAH-box helicase 8)
- CD8A (CD8 subunit alpha)
- SLC27A3 (solute carrier family 27 member 3)
- ZNHIT6 (zinc finger HIT-type containing 6)
- ZSCAN12 (zinc finger and SCAN domain containing 12)
- CRTAP (cartilage associated protein)
- COL4A3 (collagen type IV alpha 3 chain)
- ZNHIT2 (zinc finger HIT-type containing 2)
- ZNF783 (zinc finger protein 783)
- MROH9 (maestro heat like repeat family member 9)
